Organism: Homo sapiens
Source: Harmonizome dataset Carcinogenome Chemical Perturbation Carcinogenicity Signatures
Set type: small molecule perturbation
Association: gene-small molecule perturbation associations by differential expression of gene following small molecule perturbation
Measurement: gene expression by L1000 assay

Increased expression (34):
ADRB2, RPL39L, P4HTM, UBQLN2, NOTCH1, CCL2, PRR15L, NMU, HEBP1, SKIC8, PLSCR1, CHN1, CNPY3, ANO1, PIH1D1, HSPA1A, SSBP2, RRS1, SIRT3, NFATC4, CEBPZ, ZNF589, DEFA6, NOSIP, DEFA5,
SSB, MTERF3, TRMT61B, SMAD3, PLP2, ACVR1, TMEM109, PTK2, MRTFB

Decreased expression (42):
EGF, PCCB, ITGAE, ACAA1, DERA, HLA-DMA, CASP7, LDHD, YME1L1, ALDH7A1, FGFR4, NGRN, FBXL12, SLC12A1, CCNB2, UMOD, SNX11, AZGP1, DDX3Y, CASP3, CD5L, RRP12, OXA1L, DCXR, AKAP8,
KCNJ1, GLOD4, CLCNKA, DNM2, KNG1, ST6GALNAC2, DUSP9, DDIT4, CLDN8, SLC22A6, ARHGEF18, BHMT, SLC22A8, CST7, DPYS, HSPA8, AZU1

Gene set: CRCGN008_HEPG2_24H:O19
1-hydroxyanthraquinone 40.0 um perturbation at 24 h in HEPG2 (Carcinogenome)
